Erbb2 druginhibition mouse GSE4066 sample 1854
Mus musculus, Enrichr library Gene Perturbations from GEO

Study: GSE4066
Set type: genes differentially expressed after knockdown, knockout, mutation or overexpression of the named gene
Resource: http://www.ncbi.nlm.nih.gov/geo/

Up-regulated or higher (263):
Cenpa, Nop58, Celsr1, Mcm5, Hmgb2, Timmdc1, Robo1, Krtap5-2, Krtap1-5, Thrsp, Krt27, Mt4, Gm17748, Gmnn, Dct, Calhm5, Msx2, Ctps1, Pclaf, Krt86, Krt33a, Krt25, Tbx1, Nhsl1, Gclc,
Krt31, Pawr, Anp32e, Dnmt1, Hmgb3, 5430421N21RIK, Grhl1, Chac1, Pmel, Patz1, Krt71, Ca6, Cyp2s1, Tk1, Pam, Specc1, Dalrd3, Zfp185, Smtn, Foxc1, Pigf, Sesn3, Cth, Klhl42, Krtap8-1,
Ldlrap1, Fhdc1, Cdk1, Nhp2, Ptprf, Rrm2, Rrm1, Cryba4, Npc1, Ptprv, Tspan6, Gm2897, St14, H2ac23, Fzd6, Gli1, Polr2b, Hdac2, KRTAP16-6, Adgra3, Ccnd2, Zmym5, Cdca5, Pola1, Dlx3,
Dnajc9, Irx4, Alad, Krtap19-9b, Krtap19-1, H1f0, Csdc2, Fasn, Efna1, Myb, Rpap2, Rab34, Fhod3, Krtap6-5, Krt32, Gja1, Ahcy, Tmem98, Slc7a5, Mis18bp1, Krtap6-1, Krt85, Krtap6-3, Bzw2, Gtf2ird1,
Prim1, Racgap1, Rb1, Spint1, Smc2, Sox21, Tenm2, Apcdd1, Vdr, Cdc6, Krtap13-1, Gpnmb, Pdcd4, Pdzrn3, Xirp1, Slc40a1, Clu, Msh6, Rmnd5b, Krt72, Tchh, Kif20a, Egr1, Prmt1, Fads1,
Oplah, Lef1, Krt18, Birc5, Bnc1, Id3, Kdm5b, Pinlyp, Lig1, Slc39a8, Shcbp1, Slc25a37, Krtap5-1, Gata3, Ube2t, Krtap4-16, Hunk, Krtap3-1, Smc4, R3hcc1, Gm16136, Map3k5, Krt75, Krtap14, Cxcl13,
Gprc5d, Tjp2, Siva1, Ca12, Atad2b, S100a3, Hoxc13, Nme7, Trit1, Rcc2, Sptssb, Krt35, Krtap9-3, Isyna1, Tyrp1, Psors1c2, Bambi, Hddc2, Stmn1, Krtap19-4, Phf5a, Krtap15-1, Stbd1, Padi3, Wasf1,
Minpp1, Spats2, Bdh1, Krtap4-13, Lap3, Porcn, Ccna2, Tyr, Trpm1, Krtap16-1, Padi1, Gadd45a, Ace2, Alcam, Cmtm8, Crot, Cks1b, Ggt1, Crym, Lmo4, Krt36, Lrrc20, Gabarapl1, Hoxb6, Krtap3-3,
Cd207, Krtap4-2, Corin, Wnk4, Katnbl1, Baiap2l1, Bmp4, Cks2, Rab3ip, Sinhcaf, Ccnb2, Sytl2, Lrrc40, Prickle1, Crisp1, Actl6a, Ptgds, Capn12, Bach2, Krtap5-4, Krt34, Gli2, Ssr2, Ckap2, Cyp2e1,
Ormdl3, Krtap6-7, Rab15, Nkd2, Crygn, Krtap19-3, Mcm7, Trim59, Ptch1, Oca2, Prss22, Ccnb1, Adi1, Acot1, Esrp2, A030005L19Rik, Lhx2, Pgap4, Ptn, Sox9, Krtap19-5, Fbp1, Wif1, Agrn, Ptch2,
Ly6g6d, Krt33b, Cdk4, Krt81, Tcf19, Ctnnb1, Mcm2, Krtap28-13, Rerg, Mcm6, Gpsm2, Mki67, Tead2

Down-regulated or lower (337):
Loricrin, Acod1, Actn2, Adgre1, Adm, Adss1, Agtr2, AI506816, Akr1c14, Akr1c18, Alox12b, Alox5ap, Amot, Anpep, Anxa11, Aox4, Apobec2, Arg1, Arhgdib, Arrb2, Aspn, Atrip, AW112010, Batf2, BC021614,
Bcat2, Bst1, Bst2, C1qa, C1qb, C1qc, C3ar1, C5ar1, Ca4, Cacng1, Calm4, Calml4, Camk1, Cap2, Casp12, Casp14, Casp4, Casp8, Ccl11, Ccl12, Ccl24, Ccl3, Ccl4, Ccl7, Ccl8,
Ccl9, Ccr5, Cd177, Cd200r1, Cd209b, Cd209d, Cd209e, Cd209f, Cd209g, Cd274, Cd300lf, Cd48, Cd52, Cd53, Cd5l, Cd68, Cd84, Cd99, Cdsn, Ces2g, Cfb, Cfp, Chi3l1, Chil3, Ckmt2,
Clca2, Clec10a, Clec7a, Clic3, Cma1, Col3a1, Coq8a, Cpt1b, Crip1, Csf1r, Csf2rb2, Csprs, Ctla2a, Ctla2b, Ctss, Cxcl10, Cxcl11, Cxcl2, Cxcl9, Cyba, Cyp3a13, Cyp4f18, Cyp7b1, Dab2, Ddx60,
Defb3, Eef1a2, Egln3, Enpep, Evi2a, F13a1, Fa2h, Fabp3, Fbn1, Fbp2, Fcer1g, Fcgr1, Fcgr2b, Fcgr3, Fcgr4, Fcgrt, Fcna, Fermt3, Fetub, Flg, Fpr1, Fpr2, Fyb1, Gbp2, Gbp2b,
Gbp3, Gbp6, Gbp7, Gbp8, Glrx, Gm20559, Gpr15lg, Gpsm3, Gpx3, Grn, Gsdmc, Gyg1, H19, H2-Eb1, H2-M3, H2-Q7, H2-T23, Hacd4, Hal, Hpgds, Hrnr, Hspb7, Ifi203, Ifi209, Ifi27l2a,
Ifi44, Ifi47, Ifih1, Ifit1, Ifit2, Ifit3, Ifitm6, Igtp, Iigp1, Il18, IL1F9, Il1rn, Il36a, Il36rn, Il4ra, Irf1, Irf7, Irgm1, Irgm2, Itgb1bp2, Itgb2, Rbp2, Klk1b5, Klrk1, Kplce,
Krt1, Krt10, Krt6b, Krt77, Krtdap, Lce1a1, Lce1a2, Lce1b, Lce1f, Lcn2, Lgals3bp, Lgals6, Lgmn, Lhpp, Lmo2, Lpxn, Lsp1, Ly6g6c, Ly86, Mall, Map3k8, Mcpt4, Mmp13, Mmp8, Mmp9,
Mpeg1, Mrc1, Mrgpra2a, Ms4a4b, Ms4a4d, Ms4a6b, Ms4a7, Mx1, Myh2, Nmi, Myom2, Myot, Myoz2, Naip5, Ncf1, Ncf2, Ngp, Nnat, Nrcam, Nrros, Nts, Oas1a, Oasl2, Ogn, P2ry6,
Parp12, Parp14, Parp9, Pdgfc, Pdk2, Pdss1, Pgam2, Pglyrp1, Phkg1, Pira2, Pirb, Pkia, Pla2g7, Plac8, Pld4, Plec, Plek, Pltp, Plxnd1, Psmb10, Psmb8, Psmb9, Ptpn18, Ptprc, Ptprm,
Ptpro, Pmp22, Rab6a, Rac2, Rnase2a, Rptn, Rsad2, Rtp4, S100a9, Samhd1, Scd3, Scpep1, Selenow, Sell, Serpina12, Serpina3g, Serpinb1a, Serpinb3c, Serpinb7, Serpinb9, Serpine2, Sfrp2, Spp1, Slc15a3, Slc16a3,
Slc28a2, Slc37a2, Slc47a1, Slc7a7, Slfn1, Slfn2, Slfn4, Slfn8, Sln, Slpi, Slurp1, Smpx, Snx10, Sod3, Spi1, Sprr1b, Sprr2a1, Sprr2d, Sprr2f, Sprr2i, Sprr2j-ps, Stab1, Stap2, Stard8, Stat1,
Stat2, Susd2, Tapbp, Tdrd7, Teddm3, Tfec, Tfpi2, Tgfbi, Tgm3, Tgtp1, Thbs4, Themis2, Tm6sf1, Tmem106a, Tmem140, Tmod4, Tnfsf13, Tnnc1, Tnni1, Tnnt1, Tnnt3, Lcp1, Trem1, Trem3, Trim21,
Trim30a, Trim34a, Tslp, Tyrobp, Upp1, Usp18, Vnn1, Vsig4, Wfdc12, Wfdc21, Wfdc5, Zbp1
